Organism: Homo sapiens
Source: Harmonizome dataset Tahoe Therapeutics Tahoe 100M Perturbation Atlas
Set type: drug perturbation
Association: gene-drug perturbation associations by differential expression of gene following drug perturbation
Measurement: gene expression by RNA-seq

Increased expression (100):
- HSP90B1 (heat shock protein 90 beta family member 1)
- TRIO (trio Rho guanine nucleotide exchange factor)
- SAMD4A (sterile alpha motif domain containing 4A)
- TSC22D2 (TSC22 domain family member 2)
- GPRC5A (G protein-coupled receptor class C group 5 member A)
- PTMA (prothymosin alpha)
- FNDC3B (fibronectin type III domain containing 3B)
- ARHGAP29 (Rho GTPase activating protein 29)
- PCBP2 (poly(rC) binding protein 2)
- OGA (O-GlcNAcase)
- ARHGEF28 (Rho guanine nucleotide exchange factor 28)
- GOLGA4 (golgin A4)
- PARD3 (par-3 family cell polarity regulator)
- SMC4 (structural maintenance of chromosomes 4)
- SIPA1L1 (signal induced proliferation associated 1 like 1)
- MYOF (myoferlin)
- FGD4 (FYVE, RhoGEF and PH domain containing 4)
- KMT2E (lysine methyltransferase 2E (inactive))
- ZNF638 (zinc finger protein 638)
- FRMD5 (FERM domain containing 5)
- SPAG9 (sperm associated antigen 9)
- RBM25 (RNA binding motif protein 25)
- FMNL2 (formin like 2)
- HNRNPA2B1 (heterogeneous nuclear ribonucleoprotein A2/B1)
- PTK2 (protein tyrosine kinase 2)
- NEDD4L (NEDD4 like E3 ubiquitin protein ligase)
- PABPC1 (poly(A) binding protein cytoplasmic 1)
- XPO1 (exportin 1)
- GPHN (gephyrin)
- HNRNPH1 (heterogeneous nuclear ribonucleoprotein H1)
- CTBP2 (C-terminal binding protein 2)
- ATP11B (ATPase phospholipid transporting 11B (putative))
- FAM3C (FAM3 metabolism regulating signaling molecule C)
- HSPA5 (heat shock protein family A (Hsp70) member 5)
- RIMKLB (ribosomal modification protein rimK like family member B)
- NAV2 (neuron navigator 2)
- TOP1 (DNA topoisomerase I)
- PTPN14 (protein tyrosine phosphatase non-receptor type 14)
- DLG1 (discs large MAGUK scaffold protein 1)
- CCNL1 (cyclin L1)
- ARHGAP26 (Rho GTPase activating protein 26)
- CCNY (cyclin Y)
- TBC1D8 (TBC1 domain family member 8)
- ASAP2 (ArfGAP with SH3 domain, ankyrin repeat and PH domain 2)
- DTNA (dystrobrevin alpha)
- ESYT2 (extended synaptotagmin 2)
- SETD5 (SET domain containing 5)
- LUC7L3 (LUC7 like 3 pre-mRNA splicing factor)
- RYBP (RING1 and YY1 binding protein)
- ECT2 (epithelial cell transforming 2)
- AKAP9 (A-kinase anchoring protein 9)
- EHBP1 (EH domain binding protein 1)
- IRS2 (insulin receptor substrate 2)
- TRA2A (transformer 2 alpha homolog)
- CRIM1 (cysteine rich transmembrane BMP regulator 1)
- PCLO (piccolo presynaptic cytomatrix protein)
- SPIDR (scaffold protein involved in DNA repair)
- AP3B1 (adaptor related protein complex 3 subunit beta 1)
- MGAT5 (alpha-1,6-mannosylglycoprotein 6-beta-N-acetylglucosaminyltransferase)
- CTNNB1 (catenin beta 1)
- RUNX1 (RUNX family transcription factor 1)
- TOP2A (DNA topoisomerase II alpha)
- EZR (ezrin)
- SENP6 (SUMO specific peptidase 6)
- ANKRD28 (ankyrin repeat domain 28)
- HIVEP2 (HIVEP zinc finger 2)
- KLF12 (KLF transcription factor 12)
- HSPD1 (heat shock protein family D (Hsp60) member 1)
- ABL2 (ABL proto-oncogene 2, non-receptor tyrosine kinase)
- NCEH1 (neutral cholesterol ester hydrolase 1)
- SMURF2 (SMAD specific E3 ubiquitin protein ligase 2)
- FAF1 (Fas associated factor 1)
- SMAD3 (SMAD family member 3)
- BCAR3 (BCAR3 adaptor protein, NSP family member)
- CANX (calnexin)
- CD55 (CD55 molecule (Cromer blood group))
- NR3C1 (nuclear receptor subfamily 3 group C member 1)
- PDIA3 (protein disulfide isomerase family A member 3)
- FLNB (filamin B)
- NRIP1 (nuclear receptor interacting protein 1)
- NAP1L1 (nucleosome assembly protein 1 like 1)
- RIOK3 (RIO kinase 3)
- TRA2B (transformer 2 beta homolog)
- RBM39 (RNA binding motif protein 39)
- NAMPT (nicotinamide phosphoribosyltransferase)
- VPS13B (vacuolar protein sorting 13 homolog B)
- RASA2 (RAS p21 protein activator 2)
- CHD1 (chromodomain helicase DNA binding protein 1)
- WSB1 (WD repeat and SOCS box containing 1)
- UBA6 (ubiquitin like modifier activating enzyme 6)
- ASAP1 (ArfGAP with SH3 domain, ankyrin repeat and PH domain 1)
- RALGAPA1 (Ral GTPase activating protein catalytic subunit alpha 1)
- AKT3 (AKT serine/threonine kinase 3)
- KMT2C (lysine methyltransferase 2C)
- TRPC4AP (transient receptor potential cation channel subfamily C member 4 associated protein)
- ZFAND3 (zinc finger AN1-type containing 3)
- ZMYM2 (zinc finger MYM-type containing 2)
- COG5 (component of oligomeric golgi complex 5)
- BIRC6 (baculoviral IAP repeat containing 6)
- SHB (SH2 domain containing adaptor protein B)

Decreased expression (100):
- MUC4 (mucin 4, cell surface associated)
- TPT1 (tumor protein, translationally-controlled 1)
- ITGA2 (integrin subunit alpha 2)
- TMSB10 (thymosin beta 10)
- LMO7 (LIM domain 7)
- TMSB4X (thymosin beta 4 X-linked)
- F3 (coagulation factor III, tissue factor)
- SOX4 (SRY-box transcription factor 4)
- FN1 (fibronectin 1)
- DSG2 (desmoglein 2)
- MUC16 (mucin 16, cell surface associated)
- TPM4 (tropomyosin 4)
- LAMC2 (laminin subunit gamma 2)
- ACTG1 (actin gamma 1)
- RAB11FIP1 (RAB11 family interacting protein 1)
- LAMB3 (laminin subunit beta 3)
- PLSCR1 (phospholipid scramblase 1)
- IGFBP3 (insulin like growth factor binding protein 3)
- PLAU (plasminogen activator, urokinase)
- PLAUR (plasminogen activator, urokinase receptor)
- CLDN1 (claudin 1)
- FTH1 (ferritin heavy chain 1)
- CD59 (CD59 molecule (CD59 blood group))
- MACC1 (MET transcriptional regulator MACC1)
- OSMR (oncostatin M receptor)
- KRT17 (keratin 17)
- YWHAZ (tyrosine 3-monooxygenase/tryptophan 5-monooxygenase activation protein zeta)
- RAP2B (RAP2B, member of RAS oncogene family)
- SYT14 (synaptotagmin 14)
- MYO1E (myosin IE)
- PARP14 (poly(ADP-ribose) polymerase family member 14)
- TNFRSF21 (TNF receptor superfamily member 21)
- ATP1B1 (ATPase Na+/K+ transporting subunit beta 1)
- LIPH (lipase H)
- SVIL (supervillin)
- RPS19 (ribosomal protein S19)
- ZBTB20 (zinc finger and BTB domain containing 20)
- INPP4B (inositol polyphosphate-4-phosphatase type II B)
- RPL12 (ribosomal protein L12)
- AKAP12 (A-kinase anchoring protein 12)
- AHNAK (AHNAK nucleoprotein)
- HDAC9 (histone deacetylase 9)
- ITGB8 (integrin subunit beta 8)
- S100A6 (S100 calcium binding protein A6)
- HLA-E (major histocompatibility complex, class I, E)
- KLF6 (KLF transcription factor 6)
- KLF5 (KLF transcription factor 5)
- INHBA (inhibin subunit beta A)
- KRT7 (keratin 7)
- RPL23 (ribosomal protein L23)
- KRT19 (keratin 19)
- SLCO3A1 (solute carrier organic anion transporter family member 3A1)
- RPL34 (ribosomal protein L34)
- VCL (vinculin)
- UGCG (UDP-glucose ceramide glucosyltransferase)
- KRT18 (keratin 18)
- RNF213 (ring finger protein 213)
- HLA-B (major histocompatibility complex, class I, B)
- RIGI (RNA sensor RIG-I)
- CAPN2 (calpain 2)
- CASK (calcium/calmodulin dependent serine protein kinase)
- RPL8 (ribosomal protein L8)
- POTEF (POTE ankyrin domain family member F)
- DAPK1 (death associated protein kinase 1)
- RPS6 (ribosomal protein S6)
- RPL30 (ribosomal protein L30)
- LOC112694756 (uncharaterized LOC112694756)
- RPL26 (ribosomal protein L26)
- IL1RAP (interleukin 1 receptor accessory protein)
- RPL37 (ribosomal protein L37)
- ASS1 (argininosuccinate synthase 1)
- RACK1 (receptor for activated C kinase 1)
- G0S2 (G0/G1 switch 2)
- HLA-C (major histocompatibility complex, class I, C)
- RPLP0 (ribosomal protein lateral stalk subunit P0)
- RPS3 (ribosomal protein S3)
- DSC3 (desmocollin 3)
- RPL18 (ribosomal protein L18)
- RPS12 (ribosomal protein S12)
- HS3ST1 (heparan sulfate-glucosamine 3-sulfotransferase 1)
- RPS15 (ribosomal protein S15)
- MYL6 (myosin light chain 6)
- RPS24 (ribosomal protein S24)
- ETV6 (ETS variant transcription factor 6)
- TNFSF10 (TNF superfamily member 10)
- HMGA1 (high mobility group AT-hook 1)
- RPL31 (ribosomal protein L31)
- PDLIM5 (PDZ and LIM domain 5)
- TM4SF1 (transmembrane 4 L six family member 1)
- H1-0 (H1.0 linker histone)
- C6orf132 (chromosome 6 open reading frame 132)
- CFLAR (CASP8 and FADD like apoptosis regulator)
- CD2AP (CD2 associated protein)
- ZDHHC13 (zDHHC palmitoyltransferase 13)
- STEAP4 (STEAP4 metalloreductase)
- B4GALT5 (beta-1,4-galactosyltransferase 5)
- ARHGAP5 (Rho GTPase activating protein 5)
- RPS8 (ribosomal protein S8)
- LY6E (lymphocyte antigen 6 family member E)
- LPP (LIM domain containing preferred translocation partner in lipoma)

Set: Vinblastine (sulfate)_Panc 03.27
Vinblastine (sulfate) perturbation in Panc 03.27 cell line (Tahoe Therapeutics)
